Organism: Mus musculus
Source: Enrichr library RNAseq Automatic GEO Signatures Mouse
Set type: genes differentially expressed between conditions of a GEO RNA-seq study

Up-regulated or higher (250):
Shroom2, Efr3b, Fry, Osgin1, Kifap3, Tpcn1, Syne3, Slc35f1, Lrfn3, Diaph3, Wipf1, Ceacam2, Nr5a2, St8sia6, Cbx6, Nhsl2, Epb41, Tmod1, Cnksr3, Gnptab, Ndnf, Entrep2, Rap1gap, Smpdl3b, Nfatc4,
Ccnj, Bicc1, AU040320, Acsl6, Fam167a, Zfp423, Mfsd6, Abca2, Dysf, Pcdhb9, Tacc1, Abca3, Pcdhb16, Ankdd1b, Hlcs, Epb41l4a, Sned1, Cubn, Tshz2, Kank2, Il6ra, Tep1, Scd1, Gfod1, Wnk2,
Trim14, Sgsm2, Reck, Pccb, Fgd5, Abcg1, Dock6, Dchs2, Adgrf5, Atp8a1, Kifc1, Zhx2, Lgi4, Zfp687, Ttc7, Tnip1, Ddit4, Snx29, Zfp36l1, Dnah8, Ogdhl, Axin2, Esr1, Rassf2, Gm10222,
Pcdhga9, Cep131, P2rx5, Rnf144b, Isg20, Cacna1a, Mapk8ip1, Hgsnat, Bhlhe41, Fasn, E2f2, Pnp, Pde7b, Myo10, Ctnna1, Pik3r4, Ncoa7, Ift54, Lamc1, Tulp1, Pkd1, Plxnb1, Cd59b, Stat2, Plekhh2,
Nfe2l1, Klhdc7a, Sesn3, Plekhg1, Wdfy3, Gm7125, Cit, Rps27a-ps2, Prkce, Gm15217, Ece1, Antxr1, Itprid2, Wdr81, Rab13, Spock2, Capn11, Gspt2, Heyl, Pcdhga6, Nhsl3, Nfia, Tjp1, Il4, Atp10d,
Acad10, Mfsd12, Hand2, Pcdhgb1, Angpt2, Maob, Plcb2, AA414768, Kdm2b, Esm1, Hirip3, Csf2rb, Morn3, Kbtbd11, Pcdhga4, Tcf4, Git2, Pcp4l1, Exoc3l2, Bcr, Dock8, Nrcam, Mocos, Thsd7a, Ric3,
2610008E11Rik, Mtss1, Fam120c, Maf, Cpeb3, Oxsm, Tmtc2, Kirrel3, App, Rorc, Nbeal2, Prkcz, Gramd1b, Hcls1, Ehd2, Tnfsf12, Ift172, Iqce, Sipa1l3, Aox1, Sh3pxd2b, 6430548M08Rik, Jcad, Ahdc1, H6pd,
Notch4, Napepld, Rad21, Rab11fip5, Cirsr, RP23-74O12.8, Tnfrsf19, Marveld2, Fam217b, Nckap5l, Tcaf2, Dpysl2, Arap3, Malrd1, AI661453, Them6, Sgsh, Zfp366, Atp9a, Rab15, Pygb, Trim16, Zmynd8, Arl4c, Fbp2,
Slfn10, Etl4, Fbp1, Myo18a, Atp13a3, Ntn4, C1s1, Gripap1, Cbx7, Rhobtb1, Sema6b, Hmgb1-ps3, Susd4, Atp11a, Lrp8, Usp6nl, Fam219a, Pcdh17, Slc15a3, Tanc1, Plcb3, Hs3st3b1, Pcdh12, Cavin1, Ebf3,
RP23-74O12.6, Nynrin, Ttll5, Gm10182, Robo3, Fbxl20, Man2b2, Depdc5, Prickle2, C3, AW011738, Itih5, Kdm7a, Thra, Bltp2, Camk2n1, Safb, Ppm1h, Fam78a, Ehd4, Gm5815, Cfb, Piezo2, Nkd1, Madd

Down-regulated or lower (250):
Rmp24, Pdss1, Plrg1, 2410004B18Rik, Phospho2, Bmi1, Bod1, Psmg4, Chchd5, Ndufa6, Zfp983, Yars2, Churc1, Txnl1, B230307C23Rik, Siah1a, Diablo, Nip7, Ptcd3, Coq9, Ntmt1, Elovl4, Pdcd2, Cept1, Nudt21,
Acp1, Cdca4, Wnt2, Mtg2, Hmces, Znhit3, Emc6, Ube3d, Efr3a, Slc35e4, Dcun1d5, Nhp2, Tomm5, Fmc1, Rpp38, Ppox, Igf2, Mrpl32, Nudcd1, Dnajb1, Ciao2b, Miip, Cct5, Klhdc2, Eif3m,
Nifk, Nhej1, Cxcl3, Lsm1, Eif2s1, Dimt1, Armc7, Rpp30, Serpinb2, Aasdhppt, Mrpl40, Smu1, Zfp637, Vdac3-ps1, Rrad, Fam110b, Mrpl1, Meis3, Slirp, Eif2b1, Fst, GM9747, Srsf3, Nrf1, Ndufa12,
Med20, Mrpl21, Psmd5, Gemin6, Mest, Ube2e3, Polr2i, Pole4, Immp1l, Polr2h, Cops4, Tmem60, Lars2, Polr2k, Frrs1, Mrps28, Mrps35, Fundc1, Yrdc, Zfp772, Gpn1, Prim1, Uba2, Tzmp1, Mtx2, Otulinl,
Ak6, Sf3b6, Mrps17, Id2, Rpgr, Flvcr1, Med21, Rpp14, Sra1, Cdc16, Eipr1, Dcaf13, Sertad1, Btg3, Pex2, Sdcbp2, Rfesd, Chchd1, Atp6v1h, Zdhhc13, Pycr3, 2410002F23Rik, Thap7, Timcc, Zfp623,
Sh3bgrl2, Eral1, Zfp639, Wdr20, Rps6ka6, Qtrt1, Golph3, GM15662, Nxt1, Lrrc17, Alkbh7, Tmem178, Gap43, Commd9, Higd1a, Vamp8, Zfp593, Srsf7, Nae1, Atpaf2, Abtb2, Osgepl1, Lipo2, Xlr3b, Tomm22,
Klk8, Ormdl1, Gm7206, Cdpf1, Gpank1, Sgk1, Nadk2, Ndufaf4, Exosc4, Chrac1, 2310009B15Rik, Ccdc38, Mto1, Dlat, Ranbp1, Kat8, Wnt11, Glrx3, Psmd4, Eif4a3, Trip6, Dnaaf2, Mrps22, Otud7a, Nsmaf,
Spdya, Mrpl35, Rbis, Fbxl4, Gemin2, Rnf166, Tbx15, Perp, Mrpl3, Mrps18c, Gm21451, Arrdc3, Id4, Gadd45gip1, Nup35, Xlr4b, Cacybp, Pgam5, 2300009A05Rik, Alkbh1, Inip, Zfp688, Slc6a15, Orc4, Mettl5,
Fgl2, Nme6, Rnf2, Pdcd2l, Mettl28, Ankrd37, Havcr1, S100a10, B3gnt5, Zswim7, Grpel2, Smim7, Yae1d1, Lsm3, Ndufa7, Dph2, Lemd2, Gm7488, Crls1, Cgrrf1, Setd6, Trmt10c, Scarf2, Rxylt1, Bnip3,
Trnp1, Phf7, Mrm1, Adsl, Stam, Gm10053, Uqcrb, Ecd, Timm10, Rnft1, Vbp1, Gtf2h3, Nek8, Mrpl39, Hilpda, Rpp40, Mix23, Mapkapk3, Ndufb4, Mynn, Ormdl2, Siglecg, Prmt3, Mkrn2

Gene list: View De-Differentiation Central Nervous GSE118731 5
Study: GSE118731
